CRCGN009_HEPG2_24H:H13
Homo sapiens, Harmonizome dataset Carcinogenome Chemical Perturbation Carcinogenicity Signatures

triphenylphosphine oxide 20.12 um perturbation at 24 h in HEPG2 (Carcinogenome)

Set type: small molecule perturbation
Association: gene-small molecule perturbation associations by differential expression of gene following small molecule perturbation
Measurement: gene expression by L1000 assay

Increased expression (31):
- HLA-DMA (major histocompatibility complex, class II, DM alpha)
- RRS1 (regulator of ribosome synthesis 1)
- CHMP6 (charged multivesicular body protein 6)
- RPP38 (ribonuclease P/MRP subunit p38)
- HERC6 (HECT and RLD domain containing E3 ubiquitin protein ligase family member 6)
- CIAO3 (cytosolic iron-sulfur assembly component 3)
- ABCC5 (ATP binding cassette subfamily C member 5)
- CHN1 (chimerin 1)
- CASP2 (caspase 2)
- MYLK (myosin light chain kinase)
- SNAP25 (synaptosome associated protein 25)
- RXYLT1 (ribitol xylosyltransferase 1)
- SCRN1 (secernin 1)
- ADAM10 (ADAM metallopeptidase domain 10)
- KLHL21 (kelch like family member 21)
- ALDOC (aldolase, fructose-bisphosphate C)
- CCNA1 (cyclin A1)
- LCN2 (lipocalin 2)
- ATP11B (ATPase phospholipid transporting 11B (putative))
- MEST (mesoderm specific transcript)
- SRC (SRC proto-oncogene, non-receptor tyrosine kinase)
- HEBP1 (heme binding protein 1)
- SCYL3 (SCY1 like pseudokinase 3)
- NOSIP (nitric oxide synthase interacting protein)
- SSR3 (signal sequence receptor subunit 3)
- TIMM22 (translocase of inner mitochondrial membrane 22)
- BBX (BBX high mobility group box domain containing)
- MCRS1 (microspherule protein 1)
- PFKL (phosphofructokinase, liver type)
- GSTZ1 (glutathione S-transferase zeta 1)
- TOMM22 (translocase of outer mitochondrial membrane 22)

Decreased expression (30):
CCDC86 SLC7A5 LDHD FASTKD5 TLR4 IDH1 UGDH ITGB1BP1 HSD17B11 ZNF586 IARS2 PCNA YME1L1 PPP2R3C CD320 CNDP2 CCNB1 NT5DC2 ST6GALNAC2 TCERG1 RNF167 PKIG CSK STX4 EDEM1
TOR1A SUPV3L1 ZW10 OXA1L MAP4K4
